Gene list: Xist Remodeler Brg1 Inactive GSE109395 1
Species: Mus musculus
Database: Enrichr library RNAseq Automatic GEO Signatures Mouse
Study: GSE109395
Set type: genes differentially expressed between conditions of a GEO RNA-seq study

Up-regulated or higher (249):
Nav1, Cxcl1, Abcc5, Acap2, Gm12338, Glipr1, Pdgfc, Dab2, Cxcl5, Snrpn, Tlr2, Ralgps2, Gm14322, Sema4a, Mttp, Clybl, Tvp23b, Isoc2a, Prune2, Gm8055, Colec12, Ptpn13, Dcakd, Septin6, Dusp10,
Ctso, H6pd, Slc6a17, Gnpda2, Emb, Foxd1, Limk1, Pappa2, Rps6kc1, Tnfrsf11b, Arrdc4, Cstpp1, Gpr155, Galnt12, Acad10, Pcdhga7, Btbd8, Gm3650, Cep290, Vdr, Adamts2, Sec16b, Hoxa5, Cox7c, Psd3,
Bphl, Nt5c3b, Ubb-ps, Ak1, Tbc1d32, Ak4, Pcdhga3, Tmem175, Gm8276, Clec14a, Tac1, Fis1, Bmp1, Map2k6, Ccdc138, Medag, Map3k6, Tnfaip2, Ripk3, Sh2b2, Masp1, Il6, Gm8797, Kcng1, Ampd3,
Adgrg1, Rsad1, Matn2, Vasn, Filip1l, Ank3, Gm4735, Meis1, Mtcl3, Slc35a1, Pfkl, BC017643, Nudt16l1, Kansl1l, Pafah2, Cebpd, Hpcal1, Ccdc191, Mapkapk3, Nqo1, Syne3, Slc1a3, Nrp2, Casp8, Gramd2a,
Abcd4, Dcp2, Emp3, Cdk19, Inpp1, Tiam1, Cblb, Bach1, Tgfbi, BC029722, Ackr3, Pnp2, Fbxo17, Ksr1, Arhgap28, Apln, Vcp-rs, Gm8307, Steap3, Pros1, Tshz3, Ccnh, Zfp292, Mr1, Ntn1,
Onecut2, Gabra3, 2610318N02Rik, Fam217b, Pkig, Zfand2a, Mmp2, Gm28539, Mgmt, Lhx9, Sqor, Kctd11, Csgalnact1, Kcnab2, Dlx4, Slc6a7, Tmc6, Ncoa4, Pcdh1, Pdk1, Traf4, Itgb3, Eva1c, Nphp4, Runx1,
Pon3, Gm20605, Cep19, P2rx4, Synj2, Dok1, Pi4ka, Pfkm, Rgl1, Arhgef39, Pgap6, Slc16a3, Zfp810, Eea1, Col6a3, Fzd1, Podnl1, AIM1, Wdr19, Pigh, Trp53bp1, Col18a1, Tspan7, Adcy9, Cox7c-ps1,
Adcy4, Snai1, Slc18b1, Txnrd2, Slc37a2, Ttc12, Dusp18, Zc3h12a, Rab27b, Efna1, Tert, Gm11821, Insig2, Cbr1, Dact2, Gm5855, Cpped1, Fam167a, Rhbdd2, Cyp2j6, Atp10d, Slc2a1, Ifi27, Nsg1, Slc2a9,
Abcd1, Styx, Trmt2a, Azin2, Cotl1, Fggy, Arpin, Gm5456, Gm11517, Cldn1, Eef2kmt, Ptpn14, Dis3l2, Scrn3, Kcnk10, Foxf1, Cx3cl1, Pbdc1, Ebf1, Ctnnal1, Lzts3, Parvb, Fam162a, Mindy4, Csad,
Pttg1, Gba1, Il12rb1, Pmf1, Olfml3, Spidr, Polm, Ahr, Ptgir, Ankfy1, Phyh, Gm15459, Bnip3, Stk10, Nhej1, Slc60a2b, Hacl2, Cxxc5, Ptp4a3, Nlrc3, Phf21b, Galk1, Egln3, Fam20a

Down-regulated or lower (250):
Smoc2, Pnpla2, 2310022B05Rik, Adh1, Lgr6, Ccdc162, Rnf128, Bhlhe22, Bace2, Phaf1, Ccdc166, Deptor, Mpzl3, Eid2, Tshz1, Tchh, Tubb3, Chmp4c, Tmem215, Eomes, Hydin, Phlpp2, Glg1, Krabd3, Tango6,
Galnt13, Rem1, Map6, Kcnh5, Eno3, Sync, Ctnnd2, Plvap, Gabrb1, Greb1, Htr2a, Dhodh, Slc7a6os, Lrfn3, Ppme1, Gm28230, Cfdp1, Thsd4, Kcnj15, Slc45a1, Dscam, Slc38a4, Myg1, Gdpd1, Tmem151b,
Ica1l, Ttbk1, Kank1, Vldlr, Khdrbs3, Plch1, Zfp821, Dph7, Tmem144, Tmod2, Ranbp10, C1ql3, Bmyc, Isl2, Dkk2, Slc27a3, Ca2, Nfat5, Mgll, Fam181b, Hecw1, Brinp3, Zfp764, Gata4, Cgnl1,
Gm16485, Syndig1, Larp1b, Zfp804a, Acp6, Lcat, Osbpl5, Ralyl, Crtc3, Cdh3, Sf3b3, Pde5a, Acd, Clip3, Fuz, Zfp967, Zc3hc1, Elavl2, Arap2, Dsp, Gng7, 2810021J22Rik, Trpm2, Slc12a4, Tead1,
Gng2, Sema6a, Pkd1l3, Id4, Aplp1, Tlcd4, Tmeff1, Mucl3, Prr14, Stc2, Dapk1, Gm10645, Nnat, Kcna4, Nlrx1, Inpp5a, Npl, Tbc1d9, Gfod2, Egflam, Kcnj4, Spta1, Taldo1, Tgif2-ps2, Slco3a1,
Spock2, Eps8l2, Grik2, Aars1, Arhgef5, Stmn2, Foxa3, Sbk1, Fras1, Fahd2a, Pheta2, Zpbp, Nedd9, Ccdc69, Rab30, P4htm, Cend1, Jakmip2, Psmd7, Rtn1, Terf2ip, Ddx28, Pdcd5, Tspyl3, Tmem208,
Kdr, Apobr, Mtm1, Elp6, Agap2, Ciao2b, Elavl4, Zdhhc2, Sfmbt2, Zfp345, Gm14485, Lgr5, Raet1e, Fcsk, Mamld1, Wdr62, Sim1, Fkrp, Eif4e3, Cngb1, Atp6v0e2, Ist1, Zfp969, Btbd3, Dhx38,
Rps6ka6, Nsmce4a, Lmo7, Thsd7a, Ar, Pgap4, Gm26992, Atxn1l, Arhgef17, Cenpt, Edc4, Pgr, Nob1, Clgn, Gabra4, Ddx19a, Trpc6, Npr2, Gm9732, Mfap5, Prrt2, Foxc2, Hapln4, Lrrc8d, Tinagl1,
AC152063.15, Aldh1a7, Bcat2, Slco2a1, Arhgef28, Gria4, Slc6a15, Cyba, Zfp114, 2200002D01Rik, Nap1l2, Pcdh10, Slc1a5, Srpx, Gm20537, Gm9830, Vax2, Acsl6, Jam3, Dgkk, Shfl, Tmeff2, Pcsk6, Fam110c, Rspo3,
Chchd10, Pde3a, Rtl1, Enkd1, Hoxd3, Col4a6, Nrarp, Pdpr, Entrep3, Ptchd1, Tmem200b, Osbpl6, Thap11, Patj, Gna14, Irx1, Negr1, Vps4a, Dpf1, Spmip7, Islr2, Dbndd2, Lyn, Fhod1, Erg
